Organism: Homo sapiens
Source: Harmonizome dataset LINCS L1000 CMAP Signatures of Differentially Expressed Genes for Small Molecules
Set type: small molecule perturbation
Association: gene-small molecule associations by differential expression of gene following small molecule perturbation
Measurement: gene expression by L1000 assay

Increased expression (72):
1060P11.3, ADGRG6, AMDHD2, ARHGAP29, ASNS, ASS1, ATF3, AZGP1, BLNK, BTG1, CBS, CD55, CDH1, CFB, CHAC1, CLCA1, CLDN3, DDIT4, EIF5A, ESR1, FCGBP, FOLR1, GARS1, GDF15, GULP1,
H1-2, HERPUD1, IARS1, IGFBP2, IGKV4-1, KIF5C, KLF4, MFAP5, MME, MUC16, MUC2, MXRA5, NEAT1, NFIL3, NIBAN1, NUPR1, PHGDH, PMAIP1, POU2AF1, PSAT1, PTPN13, PXDN, RETREG1, RGS2, RPS11,
SCNN1A, SHMT2, SLC7A11, SPINK4, SPON2, SST, STC2, STEAP1, STIMATE, TFF1, TFF3, THBS2, TMT1A, TPD52, TRIB3, TSC22D3, TSPAN1, TUSC3, UCP2, WIPI1, XBP1, YARS1

Decreased expression (30):
ARL4C, ATF5, CDC25A, CHIC2, DBI, DNAJA1, EREG, FASTKD5, GLIPR1, GPM6A, GSN, HMGA2, HSPA1A, HSPA8, KCTD5, KIF20A, KRT14, KRT6A, LGALS3, MYLK, NACC2, PDGFA, PDLIM4, PLIN2, PRKCA,
RALGDS, SERPINB2, SLC52A2, SPEN, XIST

Set: BRD-K56343971_vemurafenib_MCF10A_3_h_10_um
